# A549 AG-14361 10NM 24H

Organism: Homo sapiens
Source: Enrichr library Sciplex Drug Perturbation Signatures 2025
Set type: genes differentially expressed after treatment with a drug or compound
Resource: https://jaspar.elixir.no/

Up-regulated or higher (498):
AAK1, ABCC1, ABCF1, ABCF2, ABL1, ABTB3, ACLY, ACTG1, ACTN4, AFG3L2, AGPS, AHCYL1, AKR1B1, AKR1B10, AKR1C1, AKR1C2, AKR1C3, ALCAM, ALDH1A1, ALDH3A1, AMIGO2, ANKLE2, ANKRD11, ANKRD18B, APRT,
ARHGEF3, ARL4C, ASCC1, ASPM, ATAD2, ATP1B1, ATP1B3, ATP2B1, ATP5F1B, ATP6AP1, ATP8B1, ATRX, BAZ1A, BCAR3, BCL2L1, BICD1, BRI3BP, BSG, BZW2, CALM2, CAMK2D, CANX, CAPN1, CASK, CBX5,
CCAR1, CCDC47, CCND3, CCNI, CCT2, CD151, CD44, CDC50A, CDK17, CDK5RAP2, CDKAL1, CEACAM6, CELSR1, CENPF, CENPK, CEP128, CEP85, CFH, CGGBP1, CHD8, CHMP2A, CHST11, CISD1, CKAP4, CLPTM1,
CLSPN, CLU, CMIP, COBL, COLGALT1, COMMD1, COMT, CORO1B, COX5A, CPAP, CPNE4, CPSF6, CPT1A, CREM, CRIM1, CRK, CS, CSPP1, CST3, CTSD, CUEDC1, CUL1, CXXC1, DCAF12, DCBLD2,
DCTN4, DENND1A, DGKG, DHCR24, DIAPH1, DIXDC1, DNAJC1, DNAJC7, DNM1L, DOCK10, DPEP2, DPP7, DST, DTD1, E2F5, EEF1B2, EFTUD2, EGLN1, EIF1, EIF4G1, ELMOD3, ENO1, EP300, EPDR1, EPHB4,
ERGIC2, ERMP1, ESF1, EXT1, EZH1, FADS2, FANCA, FANCI, FBXO28, FLNA, FLNB, FMN1, FOXJ3, FOXK1, FTH1, FTL, FTO, G3BP1, GALNT1, GALNT2, GAPDH, GCLC, GCLM, GCNT2, GDE1,
GDF15, GGA2, GLG1, GMDS, GNB1, GNPDA1, GOLM1, GOPC, GPAT3, GPATCH4, GPC1, GPR107, GPRC5A, GTF2A2, GTF2I, GULP1, H3-3B, HACD3, HEATR5A, HECTD1, HERC2, HEXIM1, HIF1A, HMGA1, HMOX2,
HNRNPR, HOMER2, HOOK3, HPCAL1, HSD17B12, HSP90AA1, HSPA5, HSPH1, HUWE1, IER2, IFFO2, IFT43, IFT54, IFT81, IGFBP6, IKBKB, IMMP1L, INHBB, INPP5B, IPO9, IRF2BP2, ISG20L2, ITGA3, ITGAV, ITGB1,
JUP, KANK1, KCNK1, KDELR1, KDM2A, KIAA0586, KIAA0753, KIF18A, KIF20B, KIF2A, KLHL23, KNTC1, KRT18, KRT8, KRT81, KTN1, LDHA, LHFPL2, LIMS1, LIN52, LIN54, LMAN2, LRIG3, LRP5, LRP6,
LRPAP1, LRRC8A, LYN, MAGT1, MAML2, MAML3, MAP2K1, MCFD2, MCM7, MCU, MDH2, MED13, MEGF9, MFHAS1, MGST1, MGST3, MICU1, MLLT3, MPG, MPHOSPH9, MRPS5, MRTFB, MTDH, MTOR, MUC5AC,
MUSK, MYBL2, MYCBP2, MYEOV, MYH9, MYL6, MYO5A, MYO9A, MYOF, NAA25, NAB1, NACA, NACC2, NAMPT, NAPEPLD, NARS2, NDUFA12, NDUFS4, NEDD9, NFIA, NFKB1, NHSL1, NIP7, NOL10, NOP58,
NOTCH3, NPAS2, NPM1, NR3C1, NRCAM, NSD3, NSUN3, NUAK2, NUDC, NUP160, OAS1, OS9, OSGIN2, P4HB, PALLD, PAWR, PCDHB16, PCED1B, PCNX2, PCSK5, PCYOX1, PDE10A, PDE1C, PDE3A, PDE4B,
PDGFRL, PDIA6, PDLIM5, PDXDC1, PERP, PHF20L1, PHIP, PIAS2, PIR, PKM, PLEC, PLIN4, PLK2, PLXNB2, PMM2, PNPO, PNPT1, POLA1, POLE, POLR2L, POU2F1, PPFIBP1, PPIB, PPP1R9A, PPP4R3A,
PRG2, PRKCA, PRKCI, PRKDC, PRMT3, PROCR, PRP4K, PRPF38B, PRPF8, PRPSAP2, PRR12, PRRC2B, PSMA4, PSMC3, PSMD8, PSME4, PTGES2, PTGR1, PTK2, PTMS, PTPRJ, PTPRM, RAB33B, RALGAPB, RAP1GAP,
RBBP5, RBL1, RBM15, RBM20, RBM28, REEP3, RHOC, RILPL2, RNASE3, RNASEK, RNF19A, RNF213, ROCK2, RPL13A, RPL19, RPL28, RPL29, RPL37A, RPL39, RPLP1, RPS12, RPS16, RPS29, RPS9, RRM2,
RSL1D1, RTN4, RUVBL1, S100A10, S100A4, S100A6, SAPCD2, SARAF, SBNO1, SCAMP2, SCD, SCRN1, SDF4, SEC11A, SEL1L, SEMA3C, SERF2, SERPINE2, SET, SFTPA2, SHKBP1, SIAH1, SIPA1L3, SKIC3, SLC10A7,
SLC2A6, SLC30A5, SLC31A1, SLC35D4, SLC38A10, SLC38A2, SLC7A11, SLC7A5, SLIT3, SMC4, SMC5, SMG1, SNRPA1, SOX9, SP3, SPAG1, SPTBN1, SRP14, SRP68, SRSF4, SSH1, SSR2, STAT1, STAT3, STAU2,
STIL, STT3A, STX4, SUPT16H, SUPT6H, SYCP2, SYT1, SYTL2, TACC2, TANGO6, TGFBR3, TGIF1, TGOLN2, TKT, TLK2, TM4SF1, TM4SF20, TM9SF4, TMBIM6, TMEM131, TMPO, TNPO2, TPM3, TPM4, TPR,
TRAM1, TRIO, TRPC4AP, TTC17, TTI1, TUBA1B, TUBGCP5, TXNRD1, U2SURP, UACA, UBA6, UBE2H, UBR1, UBR5, UGGT2, ULK4, UQCR11, USP34, USP40, USP5, USP6NL, USP9X, UXS1, VAPA, VARS1,
VCP, VPS72, WDFY1, WDR33, WDR47, WWC2, XPO1, XPR1, XRCC6, YES1, YWHAE, ZBTB38, ZBTB45, ZC3HAV1, ZFAT, ZFHX3, ZFP30, ZFYVE27, ZMYM4, ZNF141, ZNF195, ZNF281, ZNF609

Down-regulated or lower (500):
UBR4, CEP350, TTC28, WNK1, SMYD3, NBEA, SEC22C, RILPL1, URI1, ARHGAP24, RIN2, NCOA2, CNOT6, TSC22D1, ZFAND6, TBC1D8, MYADM, SSH2, ASPSCR1, RABGAP1, SDCCAG8, GATAD2B, TP63, INPP4B, GPD2,
IRS1, KLF13, ZSWIM5, PTPRA, USP4, MARCHF6, DHRS3, ARFGEF1, SLC22A3, HNRNPC, SUMF1, PRTG, LLGL2, PLPP1, NRP1, ASAP1, PARD3, MLPH, CRTC1, MYO1D, AFF4, IPMK, SCAPER, CMSS1, RALY,
CBFA2T2, NFX1, CHD4, TBX18, R3HDM1, UNC13A, ZSWIM7, NR2C1, OSBPL9, DUSP16, BICC1, CRYBG3, INO80, USP36, RREB1, BTAF1, SENP6, LASP1, SLC9A8, PTBP3, JMJD1C, ZCCHC2, CAMKMT, SND1, PSD3,
RPL18, LPGAT1, THSD7A, TANC1, ANXA13, WWTR1, PKD1, POC1B, CLASP1, DDX52, FGB, FKBP2, NIN, TBK1, DENR, AKAP12, EIF4A1, UBE3C, RCOR3, EGFR, AUTS2, CNTNAP3, DNAAF9, RNASEH1, LOC112694756,
SMURF1, CDC42BPA, YTHDF2, ABLIM1, ABCC3, GNG12, CEP135, GOLGB1, ARHGAP26, IMMP2L, NFIB, BRD1, TCF7L2, PLCH1, ILRUN, NPLOC4, HSP90B1, RHPN2, POLR1B, UBE3A, GPHN, KLHL8, GOLGA4, TUT7, EFNA5,
SLC12A2, RPL23A, EXOC6, PHLDB2, PDPR, MUC5B, CLIP1, TC2N, BCL9L, MYO15B, RPL35, KMT2E, XPO7, RAPGEF1, LSM14A, DENND1B, AGAP1, NCOR2, YEATS2, CCNY, PTPRK, PSMD11, CSTPP1, TASOR, FILIP1,
CAMK1D, HM13, DDX42, PROC, ZZZ3, STXBP5, CSNK2A2, SPPL2A, ATP6V0A1, SCMH1, BLTP3B, PLCB4, EHBP1, NIPBL, GOSR1, SATB2, YWHAZ, CDC16, FAM107B, ABCC4, ACER3, PLAUR, DNA2, NINL, CDK12,
PPP1R21, LRMDA, DHTKD1, ITGA2, EXOC6B, PATJ, CSGALNACT1, PRPF3, SPIDR, WBP11, STT3B, SETX, MED13L, CDC27, DRC8, EPS8, SNW1, COL4A4, ARB2A, XRCC5, KIF13B, ZMYND8, BRCA2, DENND4C, UCK2,
TRAPPC9, ARHGAP5, SUCLG2, ARHGEF28, TMEM65, FOXP1, BTBD7, LAMB1, ABL2, ERN1, RPL32, TFPI, SAMD4A, NCOR1, WWOX, TAF1, NEDD4, MFF, BNIP2, CRTAC1, EIF3M, TNFRSF10B, TEAD1, CYB5B, GART,
AFF1, SFXN1, XIAP, NRG1, FAM13A, HIBCH, KLHDC4, GPCPD1, WWP1, IBTK, GPRIN3, SMIM44, STXBP4, FARS2, OXSR1, VPS35L, TANC2, DAPK1, PKP4, AHI1, HECTD4, NQO1, PUM2, NFAT5, MARK3,
ASPH, CUL5, TIMM50, CHKA, BTBD1, PDZD8, ATP2A2, KLF3, TCF12, TMEM267, PEAK1, PDE4D, MORF4L2, CPPED1, FOSL1, SLC23A1, MAP4K4, SLC3A2, TARBP1, ANTXR1, CENPB, RAB7A, RRAS2, NCAPD2, ROCK1,
OCIAD1, KDM4C, NOSTRIN, CNOT2, PSPH, CDC42BPB, ICE2, AREG, MBD5, CERS6, USP15, NCOA1, CALU, RAB2A, ZSWIM6, MAGI2, AP1G1, METTL16, POLR2A, DIS3L, MTHFD1L, WTAP, UBAP1, CXADR, RUSC2,
POFUT3, MBTD1, NECTIN2, FMNL2, HDAC8, BCAS3, SLC22A23, MZF1, MPZL1, SHANK2, RPS14, CST1, ANP32B, UBE2I, ATRN, HGD, PON2, CDK19, GAB2, ASH1L, CUX1, SKAP2, SNX1, STX8, ACOT9,
CYP20A1, MAP7, TRA2A, CCDC82, DHDDS, TOP6BL, THRB, DPY19L1, TANK, TGFBRAP1, UBE2D2, TAF2, TMSB10, ZBTB20, GTF3C2, PPP2R5E, SERINC5, NBAS, RPL4, NR1D2, CEP290, MORC4, SRPK2, UTRN, INTS10,
LUC7L3, TBC1D22A, LDLR, MAP3K2, MGA, PDS5A, SEPTIN6, BAZ1B, FNDC3B, USO1, PHLPP1, KIF13A, PTPN12, N4BP2L2, MAP3K21, GBE1, TRIP12, DNM1, PLS3, HKDC1, ARMH3, CACNA1D, YAF2, PLEKHA7, GOLM2,
TP53, ZFYVE9, ATXN1, NUFIP2, CYRIB, KYNU, CYFIP1, PAPPA, MORF4L1, MTUS1, WDR43, FAF1, FBXO11, TPCN1, UTP6, HMBOX1, ETFA, DOCK5, HOXB3, ATG13, B4GALT1, FAM117B, EIF4B, MVP, ZCCHC8,
ARFGAP3, SMAD2, AOPEP, MSI2, LIMCH1, RBM6, CLTA, STRN3, SH3RF2, UBE2K, ENAH, LPP, USP8, DCAF7, LRRK1, RARS1, LPAR1, TRNAU1AP, COA1, USP32, ATXN2, RPS21, ID1, RBM3, TMEM245,
CDK13, ANKRD17, PLCB1, NIPSNAP2, ZMYM2, ZFC3H1, SQSTM1, CYP24A1, FGD6, ZNF407, RGS17, CNTN1, RAB1A, MAGI3, RFX3, IMMT, THSD4, ANKFY1, SCCPDH, ALDH3A2, LCLAT1, LUC7L, FAF2, HDLBP, PIKFYVE,
MIDN, MYO18A, FGA, SLC38A7, RNF145, UNC13B, ERC1, HSPA9, TMC5, WDR44, SPG11, SPATA6L, ITFG2, LRP12, MLXIP, RBM39, GOLPH3L, MAP3K20, YWHAQ, ST7L, HIP1, GFPT1, CCDC138, ECD, ETNK1,
ZNF33A, TJP1, TBL1X, RCOR1, AHCYL2, MLLT6, PLOD2, PRKD1, MYO1E, BIRC6, ERC2, CSE1L, KCMF1, EML2, ARL15, DOCK4, CPLANE1, MYO6, OLA1, LRIF1, TCERG1, PLA2G4A, STX6, MYO10, AKT3
